Megestrol_SW 900
Homo sapiens, Harmonizome dataset Tahoe Therapeutics Tahoe 100M Perturbation Atlas

Megestrol perturbation in SW 900 cell line (Tahoe Therapeutics)

Set type: drug perturbation
Association: gene-drug perturbation associations by differential expression of gene following drug perturbation
Measurement: gene expression by RNA-seq

Increased expression (100):
- FTH1 (ferritin heavy chain 1)
- AKAP12 (A-kinase anchoring protein 12)
- TMEM156 (transmembrane protein 156)
- NAMPT (nicotinamide phosphoribosyltransferase)
- STC2 (stanniocalcin 2)
- APLP2 (amyloid beta precursor like protein 2)
- HIF1A (hypoxia inducible factor 1 subunit alpha)
- VEGFA (vascular endothelial growth factor A)
- FN1 (fibronectin 1)
- MYH9 (myosin heavy chain 9)
- NRP1 (neuropilin 1)
- FNDC3B (fibronectin type III domain containing 3B)
- HIPK2 (homeodomain interacting protein kinase 2)
- MT2A (metallothionein 2A)
- SFTPA2 (surfactant protein A2)
- IRAK3 (interleukin 1 receptor associated kinase 3)
- OSMR (oncostatin M receptor)
- ANKRD28 (ankyrin repeat domain 28)
- TANC2 (tetratricopeptide repeat, ankyrin repeat and coiled-coil containing 2)
- CEP350 (centrosomal protein 350)
- P4HA1 (prolyl 4-hydroxylase subunit alpha 1)
- AHR (aryl hydrocarbon receptor)
- B4GALT5 (beta-1,4-galactosyltransferase 5)
- ZC3H12C (zinc finger CCCH-type containing 12C)
- NPM1 (nucleophosmin 1)
- GAPDH (glyceraldehyde-3-phosphate dehydrogenase)
- HOMER2 (homer scaffold protein 2)
- ENAH (ENAH actin regulator)
- RNF145 (ring finger protein 145)
- PRRC2C (proline rich coiled-coil 2C)
- PLOD2 (procollagen-lysine,2-oxoglutarate 5-dioxygenase 2)
- LIFR (LIF receptor subunit alpha)
- GOLGA4 (golgin A4)
- RBMS1 (RNA binding motif single stranded interacting protein 1)
- HNRNPU (heterogeneous nuclear ribonucleoprotein U)
- TPR (translocated promoter region, nuclear basket protein)
- KTN1 (kinectin 1)
- SPTBN1 (spectrin beta, non-erythrocytic 1)
- IL6ST (interleukin 6 cytokine family signal transducer)
- KMT2C (lysine methyltransferase 2C)
- NPAS2 (neuronal PAS domain protein 2)
- PRPF8 (pre-mRNA processing factor 8)
- SPRED1 (sprouty related EVH1 domain containing 1)
- DST (dystonin)
- PGK1 (phosphoglycerate kinase 1)
- NRIP1 (nuclear receptor interacting protein 1)
- ELL2 (elongation factor for RNA polymerase II 2)
- EPRS1 (glutamyl-prolyl-tRNA synthetase 1)
- DHRS3 (dehydrogenase/reductase 3)
- ATP2B4 (ATPase plasma membrane Ca2+ transporting 4)
- LUC7L3 (LUC7 like 3 pre-mRNA splicing factor)
- FRY (FRY microtubule binding protein)
- HDGF (heparin binding growth factor)
- PDE4D (phosphodiesterase 4D)
- NR3C1 (nuclear receptor subfamily 3 group C member 1)
- WAC (WW domain containing adaptor with coiled-coil)
- ERGIC1 (endoplasmic reticulum-golgi intermediate compartment 1)
- CAB39 (calcium binding protein 39)
- BNIP3 (BCL2 interacting protein 3)
- SUCO (SUN domain containing ossification factor)
- CDH11 (cadherin 11)
- CXCL8 (C-X-C motif chemokine ligand 8)
- SVIL (supervillin)
- ARHGAP42 (Rho GTPase activating protein 42)
- HSPD1 (heat shock protein family D (Hsp60) member 1)
- HELZ (helicase with zinc finger)
- PPFIBP1 (PPFIB scaffold protein 1)
- KIF5B (kinesin family member 5B)
- MAP3K9 (mitogen-activated protein kinase kinase kinase 9)
- GPCPD1 (glycerophosphocholine phosphodiesterase 1)
- ZEB2 (zinc finger E-box binding homeobox 2)
- PUM2 (pumilio RNA binding family member 2)
- FKBP5 (FKBP prolyl isomerase 5)
- SH3BP4 (SH3 domain binding protein 4)
- FBXL5 (F-box and leucine rich repeat protein 5)
- GPBP1 (GC-rich promoter binding protein 1)
- NFE2L1 (NFE2 like bZIP transcription factor 1)
- TBC1D8 (TBC1 domain family member 8)
- EIF3A (eukaryotic translation initiation factor 3 subunit A)
- MKI67 (marker of proliferation Ki-67)
- ATP2B1 (ATPase plasma membrane Ca2+ transporting 1)
- KMT2E (lysine methyltransferase 2E (inactive))
- MAP3K5 (mitogen-activated protein kinase kinase kinase 5)
- ANGPTL4 (angiopoietin like 4)
- HSPA8 (heat shock protein family A (Hsp70) member 8)
- SEPTIN9 (septin 9)
- NXN (nucleoredoxin)
- EEF2 (eukaryotic translation elongation factor 2)
- ITGA2 (integrin subunit alpha 2)
- UBE2K (ubiquitin conjugating enzyme E2 K)
- ESYT2 (extended synaptotagmin 2)
- PRKRIP1 (PRKR interacting protein 1)
- TXNRD1 (thioredoxin reductase 1)
- SF3B1 (splicing factor 3b subunit 1)
- TGFB2 (transforming growth factor beta 2)
- RBPJ (recombination signal binding protein for immunoglobulin kappa J region)
- SPATS2L (spermatogenesis associated serine rich 2 like)
- BICC1 (BicC family RNA binding protein 1)
- ASAP1 (ArfGAP with SH3 domain, ankyrin repeat and PH domain 1)
- ADD3 (adducin 3)

Decreased expression (100):
NRG1, NDRG1, CYP1B1, GRB10, TPT1, GBE1, SLC5A3, PTGS2, TMSB10, SQSTM1, TMSB4X, KCNQ5, IFI27, AEBP2, S100A6, MRPS6, KCNMA1, ZC3HAV1, SLC35F3, SYT1, TFPI2, INTS6, TENM4, HLA-B, IGFBP5,
HMGA2, EFNA5, TM4SF1, ZFP36L1, VCL, SFRP1, LIMCH1, SOX4, ENO2, CADM1, RABGEF1, GPC6, RPS24, RPL9, HSP90B1, SERPINE2, DNAH5, ATP1B1, IER3, SPAG9, CNIH3, ABL2, AHNAK, VIM, BTBD9,
IFI6, RPS21, RAI14, SEMA4A, GPATCH2L, ARIH1, RPL34, CRY1, AHRR, SCD, CTSB, RANBP17, NR4A2, SPDYA, SEMA5A, LOC112694756, RPL23, TTC28, ARL6IP1, TNRC6C, LCORL, LAMB3, SEMA3A, MARCKS, LOXL2,
MYO1E, KLF12, IGFBP3, TSC22D1, SOX5, HNRNPH1, MBD5, DDX5, ASTN2, RGS2, TGFA, PTPRK, RPS11, FTL, MCL1, RASSF8, AGO2, HLA-A, ADAM8, H1-0, NABP1, DCBLD2, NCOA2, NBEA, OASL
